Silenced gene: TRIM17
Species: Homo sapiens
Database: CM4AI KOLF21J CRISPRi Gene Perturbation Atlas, Harmonizome

Up-regulated genes (281):
TSKU, TBC1D16, SMIM43, ZMAT3, ASB5, MOGAT3, PMP2, MUC4, TNFRSF18, VWA7, SYNRG, ATG9A, SLC17A7, GDF5, MDFIC2, BCL2L15, EPX, PASD1, PLK5, VSNL1, VSTM2B, DAW1, ITGA11, CRHR2, OR10G3,
MAGEA4, GDF10, PEA15, UPK3BL2, PTPRQ, DPH1, RGPD1, FAM178B, BMX, GNG7, MT4, INO80, CA5A, INA, CCDC102A, GRAMD2A, COX7A1, LOC107986837, TSPYL1, CD70, AKR1B15, PIN4, SLC10A6, PPFIBP1, SPDYE6,
DRC5, WWC3, ZBTB16, C16orf89, BBS5, NUDT18, SOWAHB, TUSC3, ZNF541, DUS3L, SLC13A5, ANKK1, SLC52A2, CIMAP1B, SFTPB, SPAG16, NRAP, LOXL4, C2orf80, PPP4R1, PLB1, PAX9, UBE3A, DGCR6, TMC2,
ZNF471, SYTL5, CACNA2D3, TAS2R30, PCDHB11, ZNF436, CYP3A7, SERINC4, MEDAG, OR2B6, ADAM8, ADIRF, CIMAP2, LTB4R, GABRA1, VTI1A, TCF19, PRSS36, TIE1, LDHAL6B, TMEM190, H4C14, BHLHE40, GCSAM, G0S2,
PKLR, SNX21, CD28, PDE11A, NECAP1, TMEM40, THPO, LRRC71, PNLIPRP2, IQGAP2, GEMIN6, ATP13A5, FMO2, PLA2G4D, SLC22A31, CEACAM21, CRYGB, EMP1, FOXD4L5, FPR1, LRBA, TCEA3, EPB41L3, FXYD1, SYNJ2,
SUSD1, COL15A1, RUNDC3A, EHMT1, OAF, NPM2, LRRC24, OPRM1, SLC6A18, MEF2D, BROX, HAS1, DHX57, NXPH4, PTGDR2, MLANA, TMEM9B, DGKH, COL20A1, SERPINA5, ESX1, RGPD3, RFESD, THRSP, CNGB1,
GRHL3, P2RX2, S100A13, ABCB7, SMTNL1, WFIKKN2, ENKUR, PURB, RAB40A, LGALS9, TRIM59, MANEAL, RPS17, PRSS51, THBS4, UMAD1, SPMAP1, TBX6, PRSS57, AGAP2, CCDC9B, KRTAP13-4, PSTPIP1, OR4D1, CD79B,
DAGLA, SLC38A3, SREBF2, NKX3-1, ANXA9, AQP6, EFCAB9, LBHD1, DCST2, C2CD4D, ZNF322, LEO1, ASPHD2, CYLD, TMEM121B, PRB2, TMEM138, SP6, DRICH1, MTHFSD, MUC6, AJM1, IL1R1, EXTL1, CNTNAP1,
CACNG2, TINAGL1, TEX9, IL18R1, CCDC38, GTSE1, BAAT, BMERB1, SCAND1, VXN, PLD3, LDB3, TUT1, OPRK1, EPHA3, KCND3, SOX8, PTH2, AMIGO3, PF4, NTRK2, LDLRAD4, CARD9, FUCA2, SKA3,
ATP6V1G2, TMEM253, PHLDA3, ACER3, ZMYND12, APBB3, CLDN5, SMG9, TRIM47, SLC26A7, DYNAP, HLF, NPIPB7, CSNK2A3, KRTAP5-5, GPNMB, PTH1R, PEAK3, ALOX12B, RELN, ADAM33, SLC35G6, PEX19, AKR1D1, DDX47,
HMX3, IGHMBP2, EIF1B, DES, SCX, LGSN, CALML6, F2RL2, XYLT2, PROKR1, MNX1, ZNF99, SLC28A1, GREP1, RBM20, ADAP1, DBX2, SNCA, ACP7, SCARA5, SNAP91, UNC13C, TEX11, HTRA3, BGN,
KCNK3, CRYBB2, DRD5, VSIG1, SLITRK1, OAZ3
